Organism: Homo sapiens
Source: Harmonizome dataset LINCS L1000 CMAP CRISPR Knockout Consensus Signatures
Set type: gene perturbation
Association: gene-gene associations by differential expression of gene A following perturbation of gene B
Measurement: gene expression by L1000 assay

Increased expression (249):
RPS4Y1, ALDH1A2, EIF1AY, AGR2, PMP22, SLIT2, SRC, KDM5D, TLR4, TNC, NAV3, PRF1, FGL2, MATN2, GZMA, ADO, PBX1, JCHAIN, OLFM4, EFNB2, SYNM, MAFB, NR2F2, CXCL13, TFF3,
ALDH1A1, SETBP1, ATP8A1, ARL4A, EGR2, PTCH1, TGM2, AKR1B10, C1QB, NACC2, CYP1B1, ANXA5, NES, PLTP, MYO5C, IQGAP2, CHRDL1, DPYD, SRPX, CCL4, NOTCH2, CCND2, ALDH1A3, CCL19, PTN,
MAF, SIDT2, SACS, KANK2, GZMB, ZCCHC24, ZEB2, RHOBTB3, MFHAS1, COL4A5, PTGER4, FBLN1, JARID2, TNFAIP8, RPA1, RERE, FIS1, MS4A6A, TYMS, USP48, RAD23B, PLAT, ABCC4, HMGCS1, HNMT,
SERPINF1, ACACA, FCER1G, GNA11, PSIP1, CST3, C2CD5, TRIB2, APOD, C1QA, RIN2, SFTPB, COL4A3, P2RY14, NR2F1, MPPED2, SFN, PRKCB, LUC7L3, OGN, ITM2A, PPA2, PDE4D, SKIC3, CCDC86,
TAF15, ARHGAP19, GZMH, ANP32E, ANKRD10, ZWINT, LGALS1, SUB1, NEFH, TRRAP, DMXL2, IGFBP6, CPVL, DCLK1, GALNT7, LEPR, CSRP3, CTSH, NTS, KCTD12, IGF1, EPHB2, CD8A, ALDH9A1, HNRNPH2,
PGC, REG3A, RXRA, CCL5, ARHGAP6, NCAPD3, COLEC12, HCLS1, BMI1, ING3, IRF4, TPSAB1, NUCKS1, SAMSN1, PTPRD, MAN1C1, ACSL1, TBL1X, ANKRD17, QKI, LTF, UBE2D1, GCLC, SSX1, CDC42EP3,
SERPINE2, LMNB1, FADS1, MAOA, MS4A4A, TOP2A, MGP, WASL, AKAP7, SLC39A6, SLA, LBR, SFRP1, TLE4, CXCL9, PAQR3, PYROXD1, KLF10, COL14A1, EPB41L3, RTN3, CCR1, GSPT2, STK26, AP5M1,
CSTF2T, DPT, IPO5, RACGAP1, LPAR1, CD320, LGR5, NPC2, GSTA4, HMG20B, RNASE1, EZH2, REG1A, MEIS2, MTMR11, DBF4, SLC24A3, RARRES1, ATP1A2, BCHE, PNISR, NOTCH2NLA, C1R, CSF2RB, MFAP4,
CHCHD3, LAMC1, NFIB, SNX1, HERPUD1, SUCLG2, CITED1, IRS2, LAMB1, C7, CADPS2, HMGB3, KCND3, DEFA5, SPP1, XK, NIPSNAP2, UPF3B, TSPAN7, THSD7A, PTPRN2, CCL18, FSTL1, ZBTB20, ABCA1,
PRDX2, EIF4G3, PLA2G2A, DYNLL1, MDC1, DACH1, ADAM9, ELOVL5, CBX1, DAPK1, NKG7, C1S, ZNF518A, GZMK, IL2RB, DNMBP, ANKMY2, TMEM255A, ISL1, DES, FOXF1, MERTK, BEX1, MICU2

Decreased expression (250):
MAP7, S100A8, RGCC, HSPB1, ECM1, PERP, COL10A1, SCGB2A1, THBS2, RNPS1, CA2, NT5E, F2RL1, NPTX2, SLC5A6, XIC, POLDIP2, S100A7, BPHL, KLF6, HTRA1, INHBA, KRT23, MVP, TP53I3,
SLPI, SERPINA5, ATF3, CDKN1A, SLC39A8, TFRC, SEZ6L2, KRT7, KLK7, AQP3, SLC38A2, QPRT, CLTB, EMX2, POLR2I, CD55, MMP11, CEMIP, SDC1, FOLR1, CRABP2, ASS1, S100A9, BEX4, TPM4,
CLIC5, LCN2, BID, EIF2S3, CARHSP1, ADAT1, AREG, ADM, SPRR3, ALDOA, MT1F, KLK10, YPEL5, NPIPB3, DSP, MUC16, SPRR1A, ZNF395, SST, SLC1A1, PCK1, MMP9, ITM2C, ZYX, DAXX,
L1CAM, MRPL18, GREM1, ISG20, ALDH5A1, RAPGEF5, PEG10, PYCARD, RHCG, KLK5, NVL, MYBL2, PCSK1N, KLK8, ESRP1, GRB7, UPK1B, DNAJC12, DDX21, LRRC15, RAB11FIP1, H1-10, PPP1R3C, COXFA4L2, CNIH4,
PPP4C, CRIP1, CYB5R1, GAB2, CLDN3, MSLN, HSPA2, ARNT2, INA, MX1, ISG15, SPINT1, RAP1GAP2, PECR, PPL, BFAR, IPO13, RSL1D1, H2AZ2, DDIT4, SGCE, ATP6V0B, MME, CHMP1B, GNA15,
GUSBP3, CTSD, CXADR, PIGP, FGFR2, SPRR1B, ESR1, TFPI2, CRIP2, PON3, MBOAT7, TNNT1, MYO1B, IL10RB, MT1G, FAIM, CSNK2B, MT1HL1, SHC1, GUK1, DKK3, CPE, IFNGR1, TIMP2, NNMT,
RAB25, ETHE1, CXCL8, SGK1, ID3, HSPA1A, UGT2B28, STON1, RFTN1, BAALC, MT1H, IFI6, SERPINB1, TCP1, MGAT4B, CNPY3, SUGCT, JOSD1, THBD, NPR1, RETREG1, COG7, MT1M, NEBL, LRRFIP1,
ADGRE5, IFRD2, RNF128, EPS8L1, DRAM1, OBSL1, EPYC, RNASET2, AUP1, PLEKHM1, HSF1, TAP1, LINC00623, FSCN1, TRAM1, EIF4EBP1, CNBP, SLC38A1, RIPK4, SH3YL1, TCIRG1, PIEZO1, NOX4, STX7, PLIN3,
GDPD3, HSD11B2, BTG3, PSCA, PLIN2, UBFD1, ELANE, LYPD3, KLK6, ZNF91, SLCO3A1, OGDHL, CNN2, CIAO3, MBOAT2, CREB3, SDC2, SNAI2, ETS2, RUNX1, CDH13, PCLO, IRF7, TMEM204, NPAS2,
CYB5R2, MRPS16, TMBIM1, SKAP2, ZNF160, PSMF1, YIPF3, AEBP1, ACOT13, MPO, CLDN7, HIGD2A, RRAD, TLE5, EXOSC5, PRSS21, MMP3, TRAF3IP2, SLC35E3, ZDHHC11, SP100, HEBP2, GFER, SPON1, TWF2

Set: DPYSL3
dihydropyrimidinase-like 3.  (NCBI Entrez Gene Database, 1809)
Link: https://ncbi.nlm.nih.gov/gene/1809
